Organism: Homo sapiens
Source: Enrichr library LINCS L1000 Chem Pert
Set type: genes differentially expressed after treatment with a drug or compound
Resource: https://clue.io/

Up-regulated or higher (5):
- KCNK15 (potassium two pore domain channel subfamily K member 15)
- PGAM1 (phosphoglycerate mutase 1)
- FPGS (folylpolyglutamate synthase)
- ASS1 (argininosuccinate synthase 1)
- DEFB1 (defensin beta 1)

Down-regulated or lower (7):
AKR7A3 DNTTIP2 BATF CDK16 BAHD1 EIF4B ATN1

Gene set: CPC015 MCF7 6H-cyclopenthiazide-10.0
